Organism: Homo sapiens
Source: Enrichr library LINCS L1000 Chem Pert
Set type: genes differentially expressed after treatment with a drug or compound
Resource: https://clue.io/

Up-regulated or higher (95):
AASS, ABCA4, ABI2, ACSF2, ACTL7A, ADAM20, ADH5, ADO, AGK, ALMS1, AMDHD2, APBA1, APBB2, APEH, ARAP2, ARHGAP28, ARHGEF17, ARL6IP4, ASAP3, ASRGL1, ATF2, ATP5F1D, ATP6V0E1, BAHCC1, BMP10,
BNC2, C2orf68, CASKIN2, CASQ1, CBFA2T2, CCNH, CCR9, CCZ1, CD209, CD6, CDH3, CDHR1, CEP76, CES1P1, CHIC2, CHST3, CLCN3, CNOT7, COPZ2, CPD, CROCC, DCAF8, DHX9, DIAPH1, DLGAP4,
DNPEP, DSP, EDA, EIF4G3, ELK4, ESR1, FAM13B, FAM149B1, FGA, FRMPD1, FZD1, GABRB3, GRIN2A, HDGFL3, HEMK1, INPP5D, INVS, JPT2, JUN, KAT8, KCND3, KDM3A, LOC100170939, MACIR, MBNL1,
METTL4, MFSD1, NEU2, NOC2L, PDHX, PLCE1, PLXDC1, QKI, RAB3GAP2, RNF34, RPAP1, SLITRK2, SMNDC1, TIPARP, TMBIM6, TRIM13, UTP25, ZWINT, ZXDB, ZXDC

Down-regulated or lower (94):
- ACTN2 (actinin alpha 2)
- ADAM22 (ADAM metallopeptidase domain 22)
- AOX1 (aldehyde oxidase 1)
- APBB2 (amyloid beta precursor protein binding family B member 2)
- ARHGAP25 (Rho GTPase activating protein 25)
- ASAH1 (N-acylsphingosine amidohydrolase 1)
- ATP5MJ (ATP synthase membrane subunit j)
- BABAM2 (BRISC and BRCA1 A complex member 2)
- BBS7 (Bardet-Biedl syndrome 7)
- BCAT2 (branched chain amino acid transaminase 2)
- BICD2 (BICD cargo adaptor 2)
- BIRC5 (baculoviral IAP repeat containing 5)
- BSPRY (B-box and SPRY domain containing)
- CALU (calumenin)
- CALY (calcyon neuron specific vesicular protein)
- CASP1 (caspase 1)
- CCND3 (cyclin D3)
- CDC16 (cell division cycle 16)
- CDC42 (cell division cycle 42)
- CENPC (centromere protein C)
- CEP104 (centrosomal protein 104)
- CERS4 (ceramide synthase 4)
- CES2 (carboxylesterase 2)
- CHD7 (chromodomain helicase DNA binding protein 7)
- COL8A1 (collagen type VIII alpha 1 chain)
- CPOX (coproporphyrinogen oxidase)
- CRY2 (cryptochrome circadian regulator 2)
- DBH (dopamine beta-hydroxylase)
- DBR1 (debranching RNA lariats 1)
- DDX49 (DEAD-box helicase 49)
- DHRS2 (dehydrogenase/reductase 2)
- DKFZP434A062 (uncharacterized LOC26102)
- DMAC2 (distal membrane arm assembly component 2)
- DMP1 (dentin matrix acidic phosphoprotein 1)
- DNAJC9 (DnaJ heat shock protein family (Hsp40) member C9)
- DOCK6 (dedicator of cytokinesis 6)
- DVL1 (dishevelled segment polarity protein 1)
- EED (embryonic ectoderm development)
- EIF5A2 (eukaryotic translation initiation factor 5A2)
- EML3 (EMAP like 3)
- ERBIN (erbb2 interacting protein)
- ETNK1 (ethanolamine kinase 1)
- FAM135A (family with sequence similarity 135 member A)
- GABPB1-IT1 (GABPB1 intronic transcript)
- GAPDH (glyceraldehyde-3-phosphate dehydrogenase)
- GNAZ (G protein subunit alpha z)
- GOLGA1 (golgin A1)
- HFE (homeostatic iron regulator)
- HHEX (hematopoietically expressed homeobox)
- IL13RA1 (interleukin 13 receptor subunit alpha 1)
- INF2 (inverted formin 2)
- ITGA5 (integrin subunit alpha 5)
- ITGA6 (integrin subunit alpha 6)
- ITGB3BP (integrin subunit beta 3 binding protein)
- ITGB5 (integrin subunit beta 5)
- ITGB6 (integrin subunit beta 6)
- KLHL27 (kelch like family member 27)
- KRT12 (keratin 12)
- L1CAM (L1 cell adhesion molecule)
- L1TD1 (LINE1 type transposase domain containing 1)
- LDHA (lactate dehydrogenase A)
- NOS2 (nitric oxide synthase 2)
- NOX4 (NADPH oxidase 4)
- NOX5 (NADPH oxidase 5)
- NR4A3 (nuclear receptor subfamily 4 group A member 3)
- NREP (neuronal regeneration related protein)
- NRG1 (neuregulin 1)
- NTRK2 (neurotrophic receptor tyrosine kinase 2)
- NTRK3 (neurotrophic receptor tyrosine kinase 3)
- PGRMC1 (progesterone receptor membrane component 1)
- PPFIBP2 (PPFIB scaffold protein 2)
- PRB1 (proline rich protein BstNI subfamily 1)
- PSMC6 (proteasome 26S subunit, ATPase 6)
- PUM2 (pumilio RNA binding family member 2)
- RAB3GAP1 (RAB3 GTPase activating protein catalytic subunit 1)
- SEC61A2 (SEC61 translocon subunit alpha 2)
- SLC66A2 (solute carrier family 66 member 2)
- SLCO5A1 (solute carrier organic anion transporter family member 5A1)
- SNTB2 (syntrophin beta 2)
- STMN1 (stathmin 1)
- TAF4 (TATA-box binding protein associated factor 4)
- TBPL1 (TATA-box binding protein like 1)
- TEDC2 (tubulin epsilon and delta complex 2)
- TOR1A (torsin family 1 member A)
- TP53BP1 (tumor protein p53 binding protein 1)
- YRDC (yrdC N6-threonylcarbamoyltransferase domain containing)
- ZNF783 (zinc finger protein 783)
- ZNF821 (zinc finger protein 821)
- ZNF83 (zinc finger protein 83)
- ZNF862 (zinc finger protein 862)
- ZNHIT2 (zinc finger HIT-type containing 2)
- ZSCAN12 (zinc finger and SCAN domain containing 12)
- ZSCAN16 (zinc finger and SCAN domain containing 16)
- ZYX (zyxin)

Gene set: CPC009 MCF7 6H-BRD-K29143967-10.0
